# BB-53-SW55_10uM

Organism: Homo sapiens
Source: Harmonizome dataset NIBR DRUG-seq U2OS MoA Box Gene Expression Profiles
Set type: drug perturbation
Association: gene-drug perturbation associations by differential expression of gene following drug perturbation
Measurement: gene expression by RNA-seq

Dose=10uM, Glycopyrronium, Muscarinic Antagonists targeting CHRM1, CHRM2, CHRM3 (Novartis, 3494)

Increased expression (8):
RPL35, HSPB1, GAPDH, RPS15, RPA3, HDAC5, RPS5, RPLP2

Decreased expression (9):
- ZNF280D (zinc finger protein 280D)
- VSIG10 (V-set and immunoglobulin domain containing 10)
- HDAC7 (histone deacetylase 7)
- PLCE1 (phospholipase C epsilon 1)
- RSAD1 (radical S-adenosyl methionine domain containing 1)
- SETX (senataxin)
- RGS12 (regulator of G protein signaling 12)
- YBX3 (Y-box binding protein 3)
- ELAVL1 (ELAV like RNA binding protein 1)

Link: https://pubchem.ncbi.nlm.nih.gov/compound/3494
